Letrozole-250 mg/kg in Corn Oil-Rat-Liver-0.25d
Rattus norvegicus, Enrichr library DrugMatrix

Set type: genes differentially expressed in rat or human cells and tissues after a compound
Resource: https://ntp.niehs.nih.gov/drugmatrix/

Up-regulated or higher (296):
Aadac Abcb11 Acaa1b Acaa2 Acad8 Acadl Acadm Acads Acadvl Acox1 Acsl4 Agt Ahcy Akr1c14 Alas1 Alcam Aldh3a2 Ankrd13c Ap2m1 Apoa2 Apoe As3mt Aspg Tat Atg12
Atp1b1 Atp2b1 Atp5mf Atp5po Atp6ap2 Avpr1a Azgp1 Babam2 Bag3 Bckdhb Bola1 Bpnt1 C17h6orf62-ps1 C1qa C1qb C1qc C5l1 Calm2 Cbs Ccdc47 Cd302 Cdc50a Cept1 Chmp5 Chpt1
Cisd1 Cisd3 Cks1b Cltc Cmbl Cmpk1 Cnppd1 Col18a1 Copa Cox18 Cox5a Cpt2 Ctsl Cul3 Cxcl1 Cycs Cyp26b1 Cyp2c11 Cyp2c22 Cyp2c6 Cyp3a18 Cyp3a23-3a1 Dcxr Degs1 Dhdds
Diaph1 Dmgdh Uox Dpp4 Ece1 Echdc2 Eci3 Eif2s1 Eif4a1 Eif5 Eif5b-ps1 Enc1 Ephx2 Esd F5 Fcna Fmo3 Fmo5 Ftcd Fth1 G3bp2 Gabarap Gamt Ggh Gjb1
Glod5 Gls2 Gnmt Gnpnat1 Gpat4 Grpel1 Hacl1 Hadh Hadhb Havcr1 HIAT1 Hp Hprt1 Hsd17b12 Hsd17b6 HSD3B Hspe1 Ifngr1 Igfbp3 Immt Impa1 Insig2 Irak1 Isca2 Itih3
Itih4 Itpa Ivns1abp Jagn1 Kdelr1 Kdelr2 Kgd4 Pnp Ldha Ldhal1 Lmbrd1 LOC120101643 LOC366772 LOC679725 Lrp1 Ltap1 Macroh2a1 Mal2 Map2k5 Marchf6 Mat1a Mat2b Mdh1 Mdh2 Mfsd2a
Micos10 Mlycd Mrpl18 Mrpl9 Mst1 Mtarc2 Mtss1 Myo1b Ndufa5 Ndufb8 Nedd4 Nedd4l Nedd8 Nek7 Nherf1 Nlgn2 Nme2 Nnt Nomo1 Npc2 Nr0b2 Nr1i2 Nrbp2 Nupr1 Os9
Osbpl9 Papss2 Pcca Pccb Pck1 Pdk4 Pfdn1 Pfdn5 Pfkfb1 Pgam1 Pgk1 Pitpnb Pitrm1 Pkp2 Plbd2 Plpbp Pmpca Pnpla2 Polg2 Pon1 Pon2 Popdc2 Ppcs Ppif Prkar2a
Prodh1 Psmb7 Psmc2 Psmd9 Psme4 Ptcd3 Pttg1ip Pxmp4 Rack1 Rbbp6 Rbbp7 Rbm10 Rbm8a Rbp1 Rdh16 Retreg1 Retsat RGD1561181 Rpl10 Rpl10a Rpl12 Rpl23 Rpl39 Rps15 Rps19
Rps6 Rpsa Rsl1d1 Sar1b Sdhd Sds Sec23b Selenof Selenoi Selenop Sephs2 Serp1 Serpina10 Serpina3c Serpina3m Serpina3n Slc25a25 Slc37a4 Slc38a2 Slc39a8 Slco2b1 Smim14 Snrpel1 Spp2 Srd5a1
Srsf11 Stard7 Stat3 Stt3b Sult1a1 Sult1e1 Sypl1 Tacr1 Tcp1 Tgoln2 Timm10 Timm13 Timm8a1 Tmed2 Tmed7 Tmed9 Tmem14c Tmem256 Tns1 Top1 Tp53i13 Trappc13 Tsku Ttn Uba2
Ube2b Ubl3 Ubr7 Uqcrc2 Uqcrh Urah Urod Use1 Uso1 Usp33 Vdac3 Vmp1 Vps25 Wbp1l Xylb Yipf1 Zdhhc16 Zfand6 Zfp110 Zfp260 Zfp354a

Down-regulated or lower (304):
Abat, Abcb6, Abcc2, Abtb2, Acly, Acox2, Acp3, Acsl1, Acss2, Acta2, Adh1c, Adh4, Adipor2, Adra2b, Afg3l2, Akap4, Akr1a1, Akr1d1, Akr7a3, Alad, Alb, Aldh6a1, Amacr, Amfr, Anapc11,
Anapc2, Ang, Aox1, Apoa1, Apoc1, Arg1, Arhgef19, Asic3, Atp5f1a, Atp5f1c, Atp5f1d, Atp5mc1, Atp5mc2, Atp5mc3, Baat, Banf1, C13h1orf115, C18h18orf32, C1s, C4bpa, Ca3, Calm3, Capn15, Carhsp1, Cavin3,
Ccl6, Ccs, Cd14, Cdc42, Cdh1, Cdo1, Cebpa, Cela1, Ces1c, Ces1e, Cfi, Ciao2a, Cideb, Clcn1, Cldn3, Clu, Comt, Cpb2, Cpn1, Crym, Csad, Cstb, Cth, Ctsc, Cxcl12,
Cyp1a2, Cyp2e1, Cyp51, Cyp7a1, Cyp8b1, Dapk1, Ddc, Depp1, Dhrs1, Dio1, Dpyd, Dpys, Dus1l, Dusp2, Ebpl, Echs1, Eef1b2, Ei24, Ephx1, Erp29, Etfb, Faap24, Fabp1, Fabp7, Fads1,
Fads2, Farsb, Fasn, Fbxo9, Fbxw5, Fdft1, Fetub, Fgb, Fkbp11, Flna, Fmo1, Fn3k, Fzd5, G0s2, G6pc1, Gadd45gip1, Gars1, Gbe1, Gc, Gch1, Gck, Gclm, Gdi2, Ghdc, Glul,
Grhpr, Gsta2, Gstm1, Gsta3, Gstt3, Gucy1b2, Haao, Hal, Hao2, Herpud1, Hhex, Hibadh, Hmgcr, Hmgcs1, Hnrnpk, Hpn, Hrg, Hsd17b2, Hspb3, Iah1, Ibsp, Id2, Id3, Idi1, Ifrd1, Inhbe,
Itm2c, Katnbl1, Kcna2, Kmo, Kmt2b, Lage3, Lcat, Lgals8, Lhfpl3, LOC302085, LOC685548, Mag, Man1a1, Masp2, Me1, Mgat3, Mgat4b, Mgmt, Mgst1, Mif, Mrpl17, Mrps11, Mrps14, Mrps5, Msmo1,
Msrb1, Mtarc1, Mvd, Mvk, Ndufb11, Ndufs7, Nipsnap3a, Nit1, Nme3, Nptxr, Nr1h4, Nrep, Nsdhl, Nudt16l1, Nudt4, Osgin1, Otc, Pabir1, Papss1, Park7, Pbld1, Pcsk7, Pdia3, Pecr, Pemt,
Perp, Pgap6, Pkdcc, Pklr, Plau, Plbd1, Plg, Pmvk, Pc, Polr2i, Ppdpf, Ppp1ca, Ppp4r3a, Prdx1, Prkd3, Proc, Prodh2, Prph, Prpsap2, Psma4, Psmb3, Psmb4, Psmd6, Psme2, Ptgr1,
Pth2r, Pts, Pxmp2, Pyroxd2, Rai14, Rarres2, Rexo2, RGD1564906, RGD1565157, Rida, Rnase4, Rnf5, Rpl18, Rpl35a, Rpl6, Rps10, Rps11, Rps20, Rps3a, Rrp7a, RT1-Da, S100a16, S100b, Sars1, Sc5d,
Scn4a, Scp2, Serpind1, Serping1, Serpini2, Sert1, Shmt2, Sigmar1, Slc19a2, Slc22a1, Slc25a30, Slc27a2, Slc2a2, Slc40a1, Slc5a7, Slc66a2, Slc6a18, Smad5, Smagp, Smap2, Snw1, Sod1, Sparc, Stac3, SULT1C1,
Sult2a1, Tcea3, Thada, Timm23, Tmbim6, Tmem147, Tmem176a, Tmem205, Tnf, Tnfsf12, Tpsb2, Tpt1, Trappc1, Tsc22d1, Tspan31, Tst, Txn1, Txnip, Ugdh, Ugp2, UGT1A6, Upb1, Uqcc2, Vdac2, Vps51,
Vtn, Wbp2, Zfp36l1
